vitamin c mus musculus gpl6246 gse32994 chdir
Mus musculus, Enrichr library Drug Perturbations from GEO 2014

Study: GSE32994
Set type: genes differentially expressed after treatment with a drug or compound
Resource: http://www.ncbi.nlm.nih.gov/geo/

Up-regulated or higher (168):
Plk2, Pcdhb17, Npy, Il4i1b, Klhdc7a, Unc13c, Ddx49, Slc16a3, Zfp169, Or14j10, Kif5c, Wdr20rt, Itga8, Fzd3, Smr2, Ralyl, Pfkl, Slc7a11, Hmox1, Cpeb1, Vmn2r104, Asns, Vegfa, Gpt2, Ier3,
Prl3d3, Mcam, Rgs4, Pdk1, Cd70, Zscan22, Ak4, Cth, Arhgef2, Slc7a5, Or51f2, Dbpht2, Fam20a, Or4x13, Krtap5-2, Nupr1, Cma2, Chac1, Fimp1, Or9i1b, Cyp4a12b, Cdh10, Aars1, Pcdhb11, Vldlr,
Gm8221, Gabrb2, Or2t47, Cars1, Npy1r, Aldh1a2, Rab39b, Fbxl16, Or2d2b, Narf, 4930447A16Rik, Pck2, Mars1, Ccn2, Mcpt8, Inhba, 4930581F22Rik, Ero1a, Or1m1, Or5b107, Nars1, Rhbdd2, Sprr2h, Mtm1, Rasgrp3,
Kcna5, Or6c69b, Gadd45a, Ccn4, Nexn, Slc40a1, Olr1, Tspan12, Sult2a8, Fundc2b, Chac2, BC017612, Cyp2a22, Ppp1r26, Sprr2e, Ccl20, H2ac6, Kcnj4, Mycn, 4930515G13Rik, A530040E14Rik, Or51f5, Ica1, Lgalsl2, Speer4b,
Gzme, Fam186a, Mt2, Fibin, Dppa3, Serpina1c, Igkv5-43, Pop1, Ccdc116, Tnfsf18, Rps3a1, S100a14, Tnfsf15, Tnfsf9, Ankrd37, Mgll, Mlh3, L3mbtl4, 4921509C19Rik, Polr1has, Btla, Neurod6, Elovl4, Hoxd8, Klk14,
Ca6, Gm839, P4ha1, Kprp, Slc7a3, Ccr2, H2ap, Or5bh3, Krt19, Tspan7, Acot2, Hdhd3, Slc3a2, P2ry10b, Gdpd1, Slc6a9, Card6, Npr3, Hdx, Hbegf, Fam110b, Iars1, Mthfd2, Pfpl, Or10d1b,
Rgs16, Ccr9, Zfp51, Herpud1, Mrgpra3, Mterf2, Krt6a, Bnip3, Ciart, 4930563E22Rik, Tfrc, Gm6600, Fam220a, Chchd10, Serpine1, Ache, H2bc22, Macrod2

Down-regulated or lower (215):
A4galt, Abcd2, AI593442, Aldh1l1, Ampd3, Angpt1, Angptl2, Anln, Anpep, Apod, Aqp1, Arhgap18, As3mt, Bnc1, Aspm, Atp10a, AW551984, B3gnt9, B4galt5, BC002059, BC026585, Birc5, Brcc3dc, Brinp3, Bst2,
Bub1, Bub1b, C1s2, Calml3, Ccnb1, Ccnb2, Cd34, Cda, Cdc25c, Cdk1, Cdkn2c, Cenpp, Cep192, Chaf1b, Ckap2l, Clec2d, Clec4b1, Clspn, Crip1, Crispld1, Cspp1, Ctag2, Cxcl5, Ahrr, D17H6S56E-5,
Dcpp2, Ddx60, Depdc1a, Diaph3, Dlgap5, Dpt, Ect2, Eif1ad15, Enpp3, Epha1, Ephx2, Fanci, Fem1a, Foxl1, Fut1, Fut4, G6pdx, Gas2l3, Gbp2, Gbp3, Gen1, Glipr1, Cycs, Gm15421, Gpr61,
H1f1, H1f6, H2-Q5, H2-T22, H2ac19, H2bc14, H2bc15, H2bc24, H4c17, H4c4, Haus5, Haus6, Hmgb1, Hmmr, Hpgd, Ibsp, Idi1, Ifit1, Ifit3b, Igfbp4, Iigp1b, Il18, Il1r1, Insig1, Irf7,
Itgb7, Kcnj2, Kif11, Kif15, Kif20b, Kif22, Kif23, Kif2c, Kif4, Kir3dl2, Klra3, Kng2, Knstrn, Lctl, Lsm5, Lss, Ly6a, Ly6c2, Ly6e, Maf, Mbnl3, Melk, Hgf, Mirlet7f-1, Naprt,
Nav1, Ncapd2, Ncapg, Nek2, Ear2, Nsg1, Nuf2, Nusap1, Oas1a, Oasl2, Olfml2b, Olfml3, Or14j2, Or1e23, Or2a20, Or2b4, Or6ae1, Or6n2, Or6z1, Or9g4b, Parp14, Pbk, Pcbd1, Pclaf, Pcnp,
Pde4d, Penk, Pgm2, Phf11d, Phf20, Pimreg, Plac8, Plk1, Pmch, Poc1b, Pold3, Pole2, Ppbp, Prim1, Prl2c4, Prl2c5, Rad51c, Rarres1, Rnu2-10, Rpp40, Rrm1, Rtp4, S100a4, S1pr3, Selenow,
Selp, Serpinb1a, Serping1, Sfrp4, Sgk1, Sgo2a, Shcbp1, Ska3, Slc14a1, Slc27a3, Slfn8, Sned1, Snord47, Snord58b, Xdh, Spag5, Spon2, Sprr1a, Srpx, Ssxb8, Tfap2b, Tgfbr3, Tk1, Tmem106a, Tmem26,
Tnn, Top2a, Tpbg, Tpx2, Trip13, Tspan11, Tyms-ps, Ube2l6, Ublcp1, Uhrf1, Vegfd, Zfp353-ps, Zfp709, Zfp780b, Zfp825
